Gene list: LJP005 HS578T 24H-pelitinib-10
Species: Homo sapiens
Database: Enrichr library LINCS L1000 Chem Pert
Set type: genes differentially expressed after treatment with a drug or compound
Resource: https://clue.io/

Up-regulated or higher (84):
ALDOB, AMDHD2, AQP3, ASS1, ATP6V1C1, BSCL2, CENPE, CHI3L1, CKS2, CLGN, CTNS, CYP1B1, DDC, DDIT3, DNAJB1, EBP, EEIG1, ERG28, EVI2A, FADS1, FAM111A, FTH1, FZD5, GABRP, GAL,
GNPDA1, GPER1, H2AC6, H2BC12, H2BC12L, H2BC5, H2BC8, HERC5, HMGCR, HMGCS1, HMOX1, HOXC6, HSD17B7, HSPA1A, HSPA6, HSPA8, HSPH1, HTATIP2, IDI1, IGHMBP2, IL17RB, INSIG1, ISG20, JADE2, KLK11,
KRT15, KYNU, LPIN1, MAB21L2, MAN1A1, MAST2, MCOLN1, MICB, MME, MMP3, MSMO1, NEAT1, NEU1, P4HTM, PHKG2, PHYH, PIK3R3, PRAME, PROM1, PRSS8, PTGES, RAB29, RAD9A, RFX5, RRAGD,
S100A9, SC5D, SCD, SCPEP1, SPR, TMEM97, TRIM29, TSC22D3, WBP2

Down-regulated or lower (126):
ABCA1 ADAM9 ADIRF AHR AKAP12 ALDH1A1 AMIGO2 AMOTL2 APMAP APOC1 ARHGDIB ARL4C ASPH ATP2A2 ATXN1 BNIP3 C1QA CAV2 CCN1 CCN2 CD24 CD59 CD93 CDC50A CDH11
CDH2 CDH6 CEMIP2 CFH CIRBP CITED2 CKAP4 CNN3 COL1A2 COL3A1 COL4A2 CRIM1 CTSC CYP4B1 DKK1 DSTN EFEMP1 EFNB2 EMP1 EREG F3 FAT1 FHL2 FILIP1L GBP1
ID4 IER3 IGFBP2 IGFBP3 IGFBP7 INHBA INHBB JAG1 KCNE4 KCNMA1 KRT18 LAMB1 LAMC1 LAPTM4B LAPTM5 LDB2 LDOC1 LGALS3BP LRRC17 MARCKS MBNL1 MCAM MEF2C MET MICAL2
MYCBP NEDD9 NRP1 OGFOD3 PALLD PBX1 PCP4 PHLDA1 PHLDA2 PLA2G7 PLK2 PLN PLOD2 PLS3 POLR2L POSTN PRSS23 PXDN RBM3 RFTN1 RGS1 RGS5 RPS4Y1 SDC2 SEC23A
SERPINE1 SH3BP4 SLC7A11 SMS SPARC SRGN STAT1 STOM SULF1 SYNCRIP TGFBI TGFBR2 TGM2 THBS1 TIMP3 TIPARP TM4SF1 TMEM47 TNFRSF11B TNFRSF21 TPM1 TPM2 TXNRD1 UPK1B VAMP3
WWTR1
